Organism: Homo sapiens
Source: Harmonizome dataset LINCS L1000 CMAP Signatures of Differentially Expressed Genes for Small Molecules
Set type: small molecule perturbation
Association: gene-small molecule associations by differential expression of gene following small molecule perturbation
Measurement: gene expression by L1000 assay

Increased expression (22):
1060P11.3, CD9, DDIT4, EBP, FOXO3, HMGCR, HSPA1A, IL1R1, INHBA, INSIG1, KLHL24, LPIN1, LRRFIP1, MGP, NUPR1, RHOQ, RNF13, SCD, SERPINA1, SQLE, SQSTM1, WIPI1

Decreased expression (27):
- AQP3 (aquaporin 3 (Gill blood group))
- CA2 (carbonic anhydrase 2)
- CD40 (CD40 molecule)
- CPE (carboxypeptidase E)
- DLD (dihydrolipoamide dehydrogenase)
- FABP5 (fatty acid binding protein 5)
- GAL (galanin and GMAP prepropeptide)
- GATA2 (GATA binding protein 2)
- GJA1 (gap junction protein alpha 1)
- H2BC5 (H2B clustered histone 5)
- HPGD (15-hydroxyprostaglandin dehydrogenase)
- INTS3 (integrator complex subunit 3)
- MEIS2 (Meis homeobox 2)
- MRPS2 (mitochondrial ribosomal protein S2)
- MTERF3 (mitochondrial transcription termination factor 3)
- NEFH (neurofilament heavy chain)
- NELL2 (neural EGFL like 2)
- NLRP2 (NLR family pyrin domain containing 2)
- NR4A2 (nuclear receptor subfamily 4 group A member 2)
- P3H2 (prolyl 3-hydroxylase 2)
- PDZD2 (PDZ domain containing 2)
- PFDN4 (prefoldin subunit 4)
- PRDX2 (peroxiredoxin 2)
- PRKAR2B (protein kinase cAMP-dependent type II regulatory subunit beta)
- RGS1 (regulator of G protein signaling 1)
- SNX7 (sorting nexin 7)
- XIST (X inactive specific transcript)

Set: BRD-A68061604_-666_HT29_6.0_h_10.0_um
